Daunorubicin-3.25 mg/kg in Saline-Rat-Bone marrow-1d
Rattus norvegicus, Enrichr library DrugMatrix

Set type: genes differentially expressed in rat or human cells and tissues after a compound
Resource: https://ntp.niehs.nih.gov/drugmatrix/

Up-regulated or higher (296):
Abtb1, Acsl4, Adora3, Adrb2, Akr1a1, Alas2, Alox15, Alox5ap, Amfr, Anxa1, Araf, Arap1, Arhgap18, Arhgef3, Arrb2, Asic3, Atosb, Atp5mc1, Atp5po, Atp6ap2, Atp6v1a, Axin1, Baat, Bach1, Banf1,
Bcap31, Bcas2, Bnip3l, Bpgm, Bri3, C1qa, C1qb, C1qbp, C1qc, Ca2, Capg, Capn15, Cavin2, Cbln2, Ccl6, Ccng1, Ccni, Cd36, Cd53, Cd63, Cd74, Cdc25b, Cdr2, Ceacam1, Cept1,
Chst10, Chst12, Cltc, Cma1, Cmpk2, Cnn2, Cnppd1, Col10a1, Col9a2, Cope, Cox5a, Cpeb4, Cpne3, Creg1, Ctla2a, Cxcl12, Dapk1, Deaf1, Dennd5a, Dgat2, Dhrs1, Dhrs11, Dnase1l3, Dohh, Dstn,
Dusp11, Dusp2, Eef1e1, Ehd1, Eif4e2, Emb, Emc6, F5, Faap24, Fabp4, Fam117a, Fam76a, Fbxl5, Fbxo7, Fcgr1a, Fcgrt, Fcmr, Fcna, Fech, Fermt3, Fgf9, Fgl2, Fhl1, Flna, Foxa3,
Furin, Gabarap, Gclm, Gda, Ghdc, Gldc, Glod5, Glul, Gorasp1, Gpcpd1, Gpnmb, Gss, Gsta2, Hemgn, HIST1H4B, Hmga2, Hmox1, Hp, Hrg, Hsbp1, Ibsp, Icam2, Id3, Ifit1, Il2rg,
Inhbe, Irf9, Isca1, Isg20l1, Itgb2, Itm2c, Kcna2, Khk, Kti12, Lamp1, Laptm4b, Lcn2, Lcp1, Lgalsl, LOC100910973, LOC120101643, LOC120102456, Loxl1, Lrba, Mag, Manf, Map2k5, Marcks, Mavs, Mdh2,
Med1, Med25, Mgat3, Mgp, Mkrn1, Mmp2, Mob2, Mov10, Mpp1, Mrps5, Ndel1, Nedd4, Nedd4l, Nfe2, Nlgn2, Nme1, Nomo1, Npc2, Nptxr, Npy, Nxt1, Odc1, Orm1, Ostf1, P4hb,
Pabir1, Papss1, Pcolce, Pcsk7, Pcyt1a, Pdia3, Pdk3, Pdlim1, Pecr, Pgam1, Pgap6, Pglyrp1, Phospho1, Pilrb2l2, Pip4k2a, Pklr, Pla1a, Plbd1, Plcl2, Pld2, Ppif, Ppp1cb, Ppp1r18, Ppp4r1, Ppp4r3a,
Prdx2, Prf1, Prph, Psenen, Psme1, Ptpn7, Pttg1ip, Rab8b, Rai14, Rapsn, Rbpms2, Rexo2, RGD1561181, Rgr, Rhoc, Rmnd5a, Rnf10, Rpl6, Rps19, Rsad2, RT1-Da, S100a9, Scamp2, Scn4a, Sdcbp,
Sec23b, Selenbp1, Selenop, Selenow, Septin5, Serp1, Serpini2, Sert1, Sh3bgrl3, Skap2, Slc3a2, Slc40a1, Slc48a1, Slc4a1, Slco2b1, Slpi, Smad5, Smco4, Smox, Smpd1, Snx3, Spcs3, Spp1, Src, Srgn,
Stmp1, Swi5, Tacr1, Tagln, Tagln2, Taldo1, Tcp11l2, Timm8a1, Tln1, Tmcc2, Tmed10, Tmed2, Tmed7, Tmem14c, Tmem176a, Tmem183a, Tmem41a, Tmem86a, Tnc, Tnf, Tomm22, Tpm2, Tpm4, Tprg1l, Triobp,
Tsc22d1, Tspan8, Ttyh3, Ubald1, Ube2f, Ube2r2, Ubqln4, Ucp2, Unc119, Uqcrh, Urah, Uso1, Vcam1, Vps51, Vwf, Wdr1, Wdr45, Xpo7, Ybx3, Zfand2b, Zfhx4

Down-regulated or lower (304):
Brpf1 Rfc3 Il16 H2az2 Hmgb2 Eif5 Rbbp6 Ccna2 Calm2 Stmn1 Cbx5 Ezh1 Npm1 Ckap5 Nup93 Smc3 Mxd3 Psmd6 Tyrobp Espl1 Alad Prpf38b LOC100912041 Mrps35 Hprt1
Tbca Fth1 Cdk1 Hnrnpf Pola2 Tmem256 Zfp36l2 Sae1 Nop53 Larp4b Arhgap11a Anp32e Clk3 Ppp1cc Clk4 Rrm1 LOC366772 Pts Ran Kansl2 Zfp36l1 Atg16l1 Pan3 Tubb5 Emc3
Ldhal1 Nsun2 Ap2m1 Ndufb8 Sephs1 Nsa2 Taf4 Sike1 Macroh2a1 Rps3a Psmb3 Nedd8 Cotl1 Prdx4 Mrpl53 Rps20 Cyb5a Igfbp5 Prr14 Naxd Pbx3 Trir Atp5f1d Tardbp Ncaph2
Pole Hopx Rpl21 Rps5 Prkd3 Kif15 Tpcn1 Rpl10a Mki67 Actl6a Mybl2 Rps15 Pik3cd S100a4 Ndufa3 Rpl32 Rpp30 Dut Rpia Pcbp1 Vim Mcm5 Carhsp1 Eif2s1 Ssb
Fen1 Ppp1r9b Ptpn18 Mgst1 Ptp4a3 Tnrc6a Arl5c Dynll1 Dnajc9 Rps17 Ubqln1 Calm3 Ppp1ca Tacc3 Hnrnpm Zmat2 Lig4 Rps8 Nap1l4 Commd8 Rpl39 Cenpt Usf2 Zfand6 Plac8
Hspa8 Wbp2 Usp7 Mrpl43 Mvd Cib1 Bloc1s2 H2ax Eef1b2 Fbxo11 Ddx39a Dpp4 Anapc15 Hipk1 Cdc45 Popdc2 Arf5 Rpl10 Snrpel1 Pkib Bst1 Rps11 Ndufa5 Nap1l1 Fam111a
Ube2b Zup1 Kntc1 Arid1b Prc1 Limd2 Hspe1 Zc3h7a Cox7a2l Supt16h Srsf5 Pacc1 Prim1 Ttc13 Jchain Abcb10 Msmo1 Sdf2l1 Rpl12 Ciao2a Lyz2 Mrps12 Racgap1 Sirt7 Lmo4
Btf3 Son Nup107 RGD1563521 Mdc1 Rbm10 Acta2 Rnpep RBMXRT Anapc11 Rps10 Psma1 Fbxw11 Atp5f1c Cd37 Cops9 Prcc Top1 Psmc4 Mier1 Hnrnpk Msl2 Fancd2 Snw1 Cdca8
Tlnrd1 Nudt21 Gmfg Ptpra Atp2b1 Kifc1 Tjp2 Cnot9 Ccne1 Minpp1 Baz1b Pth2r Cyb561a3 Tcp1 Cmtm7 Cxxc5 Brd7 Glcci1 Urod Lsm5 LOC685548 Sf3b2 Ncapd2 Tubb4b Rbm17
Gnb1 Tcf19 Fnbp4 Zbtb7a Kcnn4 Usp5 Mrfap1 Nudt16l1 Incenp Uhrf2 Cdc50a Snrpb Haus4 Col1a1 Rpl23 Serbp1 Cdkn2c Cln6 Hmgb1 Psma4 Lsm14a Ythdf1 Tmpo Erp29 Cnot10
Rpsa Stk38 Dazap1 Fcnb Txn1 Ints13 Btg2 Sod1 Grk2 Prg2 Cdk5 Ewsr1 Srsf11 Pcna Gars1 Cic Tfrc Gins1 Cdk19 Rnps1 Psmd13 Dek Ebf1 Rack1 Ccdc47
Atp5f1a Uba2 Trappc1 Nup210 Rps6 Gle1 Exosc7 Tpt1 Lamtor2 Lsp1 Guk1 Hmgn1 Yrdc Ubl4a Tuba1b Psme4 Fundc1 Kgd4 Xpo1 Mcm4 Atp5mc3 Mrpl28 Rbbp7 Puf60 Coq7
Dalrd3 Lig1 Ubr7 Ncbp1
